Cell-essential genes in COV434
Homo sapiens, BioGRID ORCS

To identify gene hits at an FDR < 0.05, ORCS estimated FDRs for the CERES Avana dataset using customized gold-standard positive and negative sets of genes. The custom positive set included genes essential in at least 90% of cell lines in both the CERES Avana dataset (PMID:29083409) and the 10 lines included in Bertomeu et al. (PMID:29038160). The custom negative set included genes essential in zero cell lines from one of the two datasets and in <=10% of the other dataset.

Cells: COV434 (Ovarian Cancer Cell Line)
Setup: Timecourse, 21 Days
Phenotype: cell proliferation
Library: Avana (CRISPRn, knockout, Cas9)
Format: Pool, negative selection
Genes scored: 17670
Analysis: CERES
Hit criterion: Score.2 (FDR) < 0.05
Study: Meyers RM (2017), PMID 29083409

Hits (2224):
RPL12, PSMB3, TBC1D3C, RPL23, WEE1, PSMA6, POLR2L, CCT3, CHAF1B, SARS1, KIF11, SS18L2, AIRIM, RPS11, BUB3, RRM2, EEF2, RPL9, DBR1, POLR1C, RPS20, PRPF19, RAN, RPL37, SNRPD1,
FAU, DPAGT1, LUC7L3, VPS25, PSMD14, TOP2A, RPL10A, SNRNP200, ANKLE2, RNGTT, PSMA1, TXNL4A, RACK1, LSM2, EXOSC8, YARS1, VCP, PCNA, POLR2I, SNRPB, PSMD7, FARSB, DDB1, ESPL1, SNRPF,
BUD31, GUK1, CDC123, UTP4, PPWD1, EIF2S1, RBM22, WDR82, PHF5A, SF3B5, ATP6V0C, CDC27, POLR3H, ATP6V1B2, TSR1, RPS9, RPL18, UTP15, RPL4, MMS22L, WDR43, POLR3A, GINS2, CDC16, RUVBL1,
TARS1, SF1, LTO1, MYC, NUDT21, CPSF4, SRBD1, DDX49, HNRNPH1, NELFB, CDCA8, ZMAT2, CHMP6, COPB1, PSMA3, PSMA2, POP5, SMU1, NIP7, TUBB, SOD1, NOC3L, RFC2, GEMIN5, CCT4,
MAK16, RPL31, AFG2B, DAD1, ETF1, TBCB, HEATR1, CDC20, MASTL, BIRC5, POLR2J, SNRPA1, CDC45, PSMB5, CDK7, URB1, TBC1D3H, ATP6V1F, DONSON, PRELID1, CDK1, CLNS1A, RPS6, SNRPE, ATP6V1A,
ANAPC11, TUT1, DDX56, RRM1, RUVBL2, CLTC, RFC3, SNRPD2, NOP58, XAB2, SBDS, PELP1, RPL27, TRMT112, SF3B4, RPS29, SRSF2, EIF3A, ARMC7, NEDD1, NCAPG, NOP2, POLE2, DTYMK, PDRG1,
PSMD4, CDC5L, COPS6, DHX37, DNAJC17, YRDC, SNRNP25, SMC2, PSMB4, AURKB, RPL19, SFPQ, XPO1, NCBP2, SAE1, PRPF8, AARS1, RPP21, XRCC6, POLR3B, MED8, ZPR1, RCC1, PAFAH1B1, DTL,
GSPT1, POLR2E, INTS11, THAP1, RPL7, CDT1, SAP30BP, LYRM4, MED11, SPC24, AURKA, SRSF3, PSMA5, TIMM10, TCP1, SMC3, DNAJC9, UBTF, BRF2, RPL14, TINF2, WDR18, KPNB1, CDK9, HNRNPK,
TRNT1, SNAPC1, YARS2, FBL, EIF2B3, MED30, LRR1, TXN, POLR2B, TAMM41, RPL32, TAF6, MRPL33, ELP1, MCM5, PSMC3, SRP14, NFS1, DDX41, CENPW, SNAPC3, ECT2, EIF3E, POLR1A, DHDDS,
EIF3CL, SYS1, POLR2A, SUPT5H, RBM8A, SF3A1, CARS1, POLR3K, UBE2M, YJU2, NEDD8, NARS1, SDE2, ACTL6A, CDAN1, MTBP, TRAPPC1, MARS1, GTF2A2, TRRAP, GINS1, SF3B1, RAD21, RNPC3, DUT,
CRCP, PMPCB, SF3A2, RPL24, ERH, CENATAC, PAK1IP1, KRI1, PDCD2, RPLP0, PRPF38A, RPS13, SEC13, EIF4A1, PRPF31, RABGGTB, NDC80, PRMT5, SUPT6H, NCAPD3, NOL10, MCM2, SSRP1, PSMB6, HYOU1,
EIF3D, DYNLRB1, ZNF574, UTP20, ATP2A2, HSPA9, MTREX, EIF3M, SF3B3, KARS1, RPS19, RPS27A, PDCD11, UFD1, INTS3, RPL27A, CNOT3, HAUS1, COPA, CDC6, CDC7, RAE1, COPS5, EIF1AD, CDK4,
DDX55, SRSF7, RPL11, TAF1C, TUBG1, PCF11, SNU13, RPS16, MRPL21, BUD23, NUP93, MAD2L2, ARL2, ALG11, RMP64, POLR2D, CTCF, HSPE1, CDC23, ELOB, RPL8, DDX27, SPOUT1, SENP6, USP5,
NOP56, PFDN2, GTPBP4, ORC6, BUB1B, LONP1, ZBTB11, PRPF6, WDR75, PRPF3, RABGGTA, TIMELESS, POLD3, CHEK1, COPG1, INTS6, NOL9, TONSL, RPS15A, PMF1, CENPK, ISCU, RPL18A, CSNK2B, MARS2,
MCM7, SBNO1, MRTO4, DDX10, PRPF38B, TRAIP, OSGEP, SLC39A7, HAUS5, NCAPG2, RSL24D1, ALDOA, RPP40, WBP11, HIRA, DYNC1H1, POLD1, ZNHIT2, SNAPC5, METTL16, ATP6V1G1, POLE, INTS9, EIF5, SEC61A1,
MIS18A, SF3A3, RPS28, DCLRE1B, SRSF11, CIAO3, PCBP2, EPRS1, POLR3F, GPN1, CWC22, MIS18BP1, CENPN, CFAP298, NUP43, WDR74, PPA1, NVL, CSTF1, PSMA4, NAE1, PUF60, RPS24, ANAPC2, CIAO1,
VARS1, NOC4L, PWP2, SEPHS2, CCNA2, DDX54, QARS1, POLR1E, RACGAP1, ALG2, SYF2, SNRNP70, RPS18, ELP5, RBM39, CDC42, TPX2, ELP6, PFN1, BYSL, PCBP1, RPA1, TRAPPC3, FNTB, KIF23,
ARCN1, NMD3, EXOSC4, PSMD13, PSMG4, SLU7, PPP2R1A, IK, CCNH, PRMT1, RPLP2, SRP54, SMG1, SNW1, SCAP, COPB2, MCM4, TUBGCP2, CHMP2A, YKT6, RRS1, UBR4, LSM3, POLR2C, WDR55,
THOC7, RPS8, SPC25, U2AF1, ECD, PSMA7, DHX8, PPP1R2, PLK1, HNRNPC, CEP43, GAPDH, PSMD3, DHX33, EIF2B2, RPA3, DCTN5, IMP4, DCTN6, DYNC1I2, NIFK, GRWD1, WDR77, DDX42, POLA2,
WDR7, TOMM22, RPS25, DMAP1, UBA2, VMP1, NLE1, RRP12, CAPZB, NCBP1, MNAT1, NOP9, MDN1, TTC27, NSF, HARS2, RPL38, TBL3, RPN1, CKAP5, CHAF1A, RPS3, PSMD6, MRPS24, IPO9,
SEH1L, RPL3, DDX47, H3C15, SNRNP27, IMP3, NOP10, ACTR6, RPL6, GMPS, GMPPB, SCFD1, PPP4C, ACTR2, WDR12, EXOSC10, TBCA, ATP6V0B, DNM2, NUF2, GGPS1, MRPL39, RARS2, NOL6, POLR1F,
SMC4, PHB1, LETM1, COG3, CHERP, CRNKL1, PRIM1, MRGBP, RPAIN, MRPL57, CHORDC1, CTU2, H2BC11, DHPS, RAD9A, EIF3G, RBBP5, EIF5A, FEN1, CHD4, TOP3A, RBM14, POLR1B, GPN2, WDR5,
NUP205, MRPS23, ISY1, NRDE2, CPSF1, MTPAP, CPSF2, SUPV3L1, PAXBP1, PSMG2, PFDN6, NDUFB6, CINP, NUP133, BRIX1, IARS1, INCENP, MVK, USP36, ESF1, SNRPG, SASS6, PAM16, GTF2B, RPL7A,
MRPL4, KANSL3, CSE1L, PRC1, GTF3A, GTF2E1, MRPL49, MFAP1, ERCC2, GARS1, MMS19, ELL, SACM1L, ILF2, CUL1, PI4KA, COPS3, INTS5, FCF1, RPL37A, NFYC, MSTO1, EIF3B, TICRR, RFC5,
CLP1, PTPN23, NACA, TTI1, UBL5, PRPF4, ARIH1, DDX24, MED6, RPL17, PFDN1, VPS18, TRIAP1, SNAPC2, SMG6, NAA50, RPAP1, PSMC5, RNMT, GEMIN6, U2SURP, RAD51D, ELP3, PLK4, KTI12,
TNPO3, MTOR, UBE2I, PTCD3, BMS1, PABPC1, RPL5, HNRNPU, RBM25, RPE, XRN2, MRPL15, LSM7, NMT1, MRPS21, CDIPT, ILF3, HINFP, RPL26, RPS14, SNRNP35, GRPEL1, U2AF2, NPLOC4, RPL23A,
OIP5, TANGO6, TAF5, EIF6, TTI2, ATP5ME, UBE2N, ALG14, RRN3, RPL36, SMN2, CCT2, SNRPC, SSU72, RPS3A, MED17, NOP16, PGD, KIN, BORA, SGF29, TADA1, EMC3, SNRPD3, CHMP5,
NUS1, NUP85, HSPD1, CCND3, SRP72, IARS2, TMED7, ABCF1, CPSF3, MRPL10, PGS1, LSM8, RRP15, SARS2, TUBGCP5, EIF3I, NSA2, CIAO2B, PSMG3, AAMP, RPA2, VMA22, PCID2, ZNHIT3, WDHD1,
EP400, NHLRC2, THOC1, NXF1, KCMF1, E4F1, SLC7A6OS, ATP6V1E1, MRPL38, CYC1, CUL2, NDOR1, TBCD, PMPCA, PWP1, TRAPPC4, SART3, AP2S1, TAF7, RTCB, EBNA1BP2, ST20-MTHFS, FIP1L1, AARS2, PPP2R3C,
HAUS3, RBBP8, H2BC6, PHF12, TTC4, SPCS3, ZMAT5, NOP14, COPE, WDR1, METTL3, RPN2, TSEN54, URI1, PES1, MOCS3, KRR1, XRCC3, ZNF830, ZNF217, NDUFS5, NAPA, CCT8, NRF1, TARS2,
PKMYT1, EARS2, HARS1, SAP18, POLG, URM1, ANAPC4, TXNRD1, PSMB2, GPN3, PKM, MCL1, RPL35, FXN, RBM28, UQCRC2, MRPS9, UPF1, CTNNBL1, VHL, DPH3, SLC25A3, EIF4A3, INTS1, TEDC2,
SNRNP40, KAT8, RSL1D1, RPP30, VIRMA, PABPN1, DARS1, PPAN, EIF3H, IPO11, RPP14, ADSL, POLR2H, PELO, RIOK1, DSN1, SYMPK, ATP5F1B, SGO1, CHMP4B, BRF1, HECTD1, CDC37, COA7, H2BC14,
USP8, ATP6V1D, GTF2H4, NAT10, ACTR1A, GTF2E2, VMA12, TRAPPC11, EMC7, NDUFS1, RPL13, CSTF3, PPP1R10, TARDBP, UBE2D3, MED4, TMA16, SRFBP1, MRPS11, SHQ1, DNAAF10, RBBP6, GET3, MRPL53, FOXD4,
ATR, H2BC13, CHCHD4, MICOS10, IPO13, INTS7, TMEM258, XRCC2, COPZ1, AQR, RNPS1, PDS5A, PRPF40A, MRPL12, CYCS, ANAPC5, TPI1, OR4F4, SRRM1, TRAPPC8, MRPS12, DNAJC11, RBM19, SON, DDX23,
RBBP4, MRPL14, MRPS5, POLR2K, MRM2, AFG3L2, AP2M1, MCM3AP, GINS3, DNM1L, NAA15, MRPL18, WDR3, RPS15, MRPL32, RPS5, NR2C2AP, DHX15, PYROXD1, ATP1A1, RPS23, UPF2, HDAC3, TBCC, PPP1R12A,
IFITM3, PSMC2, NUTF2, PPP1R8, STX5, ENO1, CCNK, TSLIG3B, EIF2B4, DNAJA3, VPS13D, ANAPC13, PLA2G10, SOD2, ELP2, DCTN3, DDOST, GINS4, PPP1R15B, TOPBP1, NHP2, EFTUD2, ATP5F1E, PIK3C3, RPS12,
TAF8, COG2, HSPA5, SRSF1, POLR3C, CMTR1, TERF2, NELFA, BRD4, SNF8, ZC3H8, SLC35B1, LRPPRC, MPHOSPH10, POLR3E, MRPS7, TFB2M, POLR2F, DR1, ROMO1, TFRC, VPS41, GTF2A1, ELAC2, SMG5,
TFAM, POLR2G, HMGCR, KRABD5, HAUS6, MRPL27, NUBP2, PHB2, RBM17, EXOSC6, RBM48, CHTF8, DENR, SNAP23, AHCTF1, ANKRD20A2P, NUP88, TEX10, RPF2, CDK11A, DOHH, CHCHD1, MVD, FARS2, AHCYL1,
ANAPC15, FMC1-LUC7L2, RPL34, RAD51, COPS4, FBXO5, RFT1, PSMD2, C9orf78, GFM1, RTTN, IFITM2, EXOSC2, WDR46, LSM4, GNL2, WARS1, TOMM20, LSM6, HSPA14, MRPS34, UFM1, RPS2, ZMYND8, TRA2B,
ACTR8, BRCA2, CDC73, RPS17, METTL14, SART1, SUPT16H, RPAP2, MRPS14, NUDC, MRPS22, VPS51, PDAP1, STRAP, NPAT, CIAPIN1, GET1, RBMXL1, ZNF207, SETD1A, PAF1, VARS2, CTDP1, DNAJC8, ISG20L2,
RPL15, PRELID3B, SRCAP, HNRNPA2B1, ZNG1B, TSG101, MED26, FNTA, EXOSC7, CEBPZ, BDP1, COX7C, CNOT1, UQCRB, RAD17, PPP2CA, TOP1, BCLAF1, PSMD11, TXNL4B, NUBP1, NCAPH2, METTL17, GRB2, TERF1,
CCT5, XPO5, POLD2, MRPL28, NAA25, MRPS6, MRPL43, USF2, TUBGCP4, MICOS13, MRPL41, RRP1, INTS4, MRPS35, PNPT1, ZNF492, EWSR1, CACTIN, INTS14, GNL3, FDXR, TIMM44, EIF3F, EP300, MRPL45,
ZBTB35, BOP1, YEATS4, SEC61G, EEF1A1, BUD13, MDM2, EEF1G, EXOSC5, PTPMT1, NSMCE3, DDX21, MRPL34, ACTB, COXFA4, PHAX, PRORP, AK6, ATP6V1H, PSMC6, TELO2, MEPCE, CPSF6, TWNK, DIS3,
GNB1L, TTF2, ESS2, PDCD5, MED18, MRPS16, COX17, UQCRH, RIOK2, FASTKD5, SEC16A, POP7, BANP, UTP18, MRPL36, DCPS, UBA3, QRSL1, SRSF10, NOTCH2NLA, MRPL35, NIPBL, XRCC5, ATP5F1C, DDX1,
DYNLL1, UBIAD1, NCAPD2, SMNDC1, YJU2B, IPO7, SNUPN, PTBP1, ZCRB1, LARS2, SERBP1, PSMD1, ATF4, RPF1, RCC1L, THAP11, EXOSC3, COPS8, SEC63, DDX59, CEP192, HNRNPM, KDM2A, CNIH4, TIMM9,
NDUFS2, AFG2A, KAT5, RAD1, MAT2A, ABCE1, CLASRP, COX6C, BANF1, DCTN2, MAU2, CLSPN, CWF19L2, AQP7, MYBL2, H3C13, SFSWAP, GPS1, GBF1, POLR1H, MED22, AHCY, TPR, KNTC1, TTC1,
VPS28, RTRAF, COASY, UQCRC1, SUGP1, RGPD6, CENPH, SRF, THOC3, RNASEH2A, SF3B6, HEMK2, FDPS, NAA35, SIVA1, TMED2, NR5A2, TRMT5, NOB1, ATP5F1D, PPIH, PPA2, MRPL9, KANSL2, NDUFB8,
PPP6C, SF3B2, EIF2B1, CCDC86, SEM1, MTG2, NFYB, GOSR2, THG1L, COQ4, MYBBP1A, HAX1, SRP68, ATP6V1C1, NDUFA11, UBE2L3, VPS33A, RANGAP1, H2BC4, ZNF676, RRP7A, NOL8, ARFRP1, COX5A, DICER1,
PNKP, DHX36, NDUFB10, DNAJA1, HMGCS1, DDX51, LARS1, LTV1, NOL12, MRPS18B, RPTOR, FAM86B1, THOC5, POLG2, OTOP1, BARD1, ATP5PB, UTP23, ACTR10, KIF14, UBAP1, GGTLC2, PGAM1, MBTPS1, SDHD,
UBA52, NUP98, PTPA, GTF3C6, DDX5, NDUFB3, MRPL16, PET117, NOPCHAP1, CDCA5, EIF4G2, ATP5MF, MIS12, DHX16, POLE3, RNF8, NOM1, INS, TEDC1, TPT1, ABT1, AKIRIN2, FIS1, GTF3C5, YEATS2,
LSG1, ERAL1, RPSA, MED7, NUP214, LSM11, USP7, POLR1G, TICAM2, GCN1, HAUS4, RBAK-RBAKDN, MRPL17, MED19, PSMC4, DDX11, PPIL1, PSMG1, TRIT1, PLRG1, PPIL4, PSMD12, PPP1R7, GFER, NUP62,
BPTF, SNIP1, DAP3, PAGR1, MRPL13, DHFR, MRPL55, MRPS25, UTP11, TIPIN, CENPA, EIF4E, CFAP20, SLC38A2, GTF3C4, CDC40, UNC50, TAF1D, TPRKB, EFL1, PPIE, SCD, TCOF1, SUMO2, NOP53,
PPIL2, SRP19, NDUFA6, JAZF1, ACO2, CCNB1, ADAT2, TIMCC, NDUFB4, DOLK, NCAPH, ORC5, TGS1, CHTF18, TRAPPC5, RPL36AL, RPUSD3, SKA3, EIF2B5, SRRM2, RTF2, REV3L, UTP3, SPCS2, OSTC,
MCMBP, VPS45, INTS8, LENG8, ZW10, ZNF559, TAF1B, TUBE1, COG4, ATRIP, TUBD1, PFDN4, WDR25, NPIPA1, TOMM40, SETD2, NSMCE1, MIPEP, ICE1, EMC1, DDX19A, GOLGA8K, SDHB, SLC25A26, HUS1,
SRP9, LINC03124, UQCRFS1, DDX18, SNAPC4, PPRC1, TBC1D3B, MANF, BUB1, GTF2H3, CEP131, KDM8, BAP1, POP1, NUP107, ELOA3BP, MRPL48, RMI1, NOL7, CFDP1, UBE4B, RPS7, 729574, LSM5, POT1,
MRPL46, PMVK, ARMC5, USPL1, GEMIN4, H2AZ1, BRCA1, TUBB8, HAUS8, CCDC59, SKIC8, MZF1, RFC4, RUMY2, EEFSEC, PARS2, RNF20, CCDC174, CDK2, MCM3, SRD5A3, NUDT4, DDX6, GLE1, TP53RK,
SEPHS1, FAM32A, TKT, ANKRD49, ATL2, MRPS31, TIMM29, USP37, INTS10, PSMB1, GTF2F2, PAXIP1, ATXN7L3, RNASEH2C, ORC1, HYPK, DARS2, POLR3D, ALG1, PTCD1, CMPK1, MRPL19, SRRT, EMC4, C1QBP,
EIF4B, H2AC20, FARSA, TFIP11, KIF18B, ZWINT, ADNP, ERCC4, THAP12, EXOC3, HSCB, CFL1, COX5B, RPS19BP1, DPH6, MRPL2, RNF40, WT1, RNF4, HNRNPL, EED, PPP1CB, NDC1, YAE1, SEPSECS,
PPARGC1B, ZCCHC9, ACIN1, DAXX, MRPS28, MRPS10, MRPL3, MRPL51, TUBGCP6, PSTK, ATP1B3, BCS1L, PPP1R11, EEF2KMT, UBE2J2, SUPT4H1, NFRKB, TMSB10, TLN1, PSMB7, GRSF1, VGLL2, HAMP, SPDL1, NUP160,
FTSJ3, AGAP6, TACC3, ELOA, CLPB, ATP5PF, MRPL58, NSUN4, CTPS1, ARGLU1, PA2G4, SMG7, CCAR1, NELFCD, NELFE, PSMD8, CCM2, ANAPC1, NDUFS8, NDUFAF3, TADA2A, SIN3A, DPH1, PPP4R2, OR7D4,
TSFM, VEZT, C19orf53, GTF2H1, ZNHIT6, MST1, ZNF816-ZNF321P, NUP35, TAF2, SURF6, KIF20A, NDUFA8, MRPS2, EXOSC1, NUP155, TAF10, MAX, MCM6, MRPL50, MED21, NDUFC2, EXOC4, LIN54, FBXO28, PREB,
GOLGA6L1, TPP2, WDR4, TUBGCP3, ZNHIT1, NUCLEOLIN, CRIPTO, NDE1, ZNF253, SSBP1, TYMS, MTRNR2L8, RPS21, PFDN5, ZC3H18, ZNF468, NAF1, TRMT10C, ZNG1C, GAK, TAF6L, ZNF687, CNOT2, RCOR1, YY1,
SKP1, ALYREF, TAF4, MRPL54, VPS72, ELOF1, GTF3C2, PNN, NPEPPS, NDUFB7, POTEG, MRPS26, TADA3, METAP1, E2F6, COX15, TMX2, UBE2C, ZRANB2, FAF2, MFN2, RARS1, RBM42, FAM25G, UQCC1,
CEP97, UBA5, RPLP1, GTSE1, UBR5, EIF4G1, YBX1, RAD51C, FGF10, TSEN2, BCAS2, FLII, STIL, RTEL1, MED20, MRPL40, DRG1, DDX20, POU5F1B, EIF1, ISCA2, MRPS27, ZNF335, EXOC7, NPM1,
GTF3C1, TIMM13, DDX46, SLC25A28, MRPL20, MTERF4, NOLC1, CCDC9, MRPS30, PSME1, MRPL37, POLRMT, EEF1B2, TAF5L, SPDYE2, NOC2L, RPAP3, ARPC4, NDUFAF1, URB2, SMARCA5, RPS27, SNRNP48, NDUFA9, YTHDC1,
ATP5F1A, DDX52, IMPDH2, PPIA, SULT1E1, COX6A1, GADD45GIP1, ACLY, CENPP, PALB2, FRG2, ZNF407, TSEN34, INTS13, SDAD1, HGS, PUM1, RHOQ, VPS54, SLBP, METTL1, SDHC, STX18, WARS2, INTS15,
COX4I1, PDE12, GMNN, PRRC2A, CD2BP2, OR1E2, STARD7, LCE1C, USP39, NDUFAF8, WDR48, SEC62, SPRTN, COX19, IDH3A, MEN1, UROD, PCNT, NDUFAF7, INTS12, GTF2H2C, CRLS1, AATF, HJURP, CCP110,
YPEL5, SPDYE1, TTK, SUGT1, ALG1L1P, CCT6A, MRPL24, METAP2, UQCRQ, MED9, ZBTB17, RTF1, CEP85, COA5, METTL23, MRE11, LRRC37A3, NDUFAB1, QRICH1, RPL7L1, HNRNPR, SDHAF2, PTPN11, ACTR5, MARCHF5,
RPL28, NDUFA10, EXOC1, PPP1CA, HSF1, COPS2, KRIT1, RCL1, GTPBP10, PRDM10, CTR9, UTP25, CENPT, MAD2L1, COX11, CELF1, ZNG1E, RPL30, IBA57, LCMT1, SAMM50, CENPC, CEPT1, BIRC6, PRKRA,
ZFP69B, CHMP3, PARN, PYM1, EPC2, NDUFB9, UQCC2, CRAMP1, KNL1, CIT, CCNL1, MED28, KRTAP5-7, GON4L, LTB4R2, CYS1, TNNT2, SRPRA, ADRM1, ICE2, HSD17B12, LAMTOR2, ARPC3, EPOP, MTG1,
PPY, DPPA5, ORC4, POP4, H3-3A, TUBA1B, UNC45A, ZNF506, TWF1, MLST8, CEP152, MED29, H2AX, CEP135, PIK3R4, SUPT20H, MRPS18A, WDR24, CS, DPH2, CCDC144A, RINT1, CMKLR1, GJA3, NAA20,
HSP90B1, ARF4, ZNF254, MAP2K5, GABPA, KRTAP4-2, TEN1, INTS2, AASDHPPT, MYO1H, SEC61B, WTAP, H2BC15, SRPRB, WNK1, PIAS1, SSR2, CACNB3, DHX9, RHEB, ATP5PO, NDUFA2, TAF3, PSMC1, NKAPD1,
TIMM22, ANKRD17, RAC1, RPP38, NUP54, BLTP2, RIF1, ZNF236, TIPRL, CTDSPL2, UBE2S, CAMLG, SPICE1, PAICS, STON1-GTF2A1L, FAM133B, NUP153, MAD2L1BP, ATAD5, GALP, BNIP1, KIF18A, SLC9B1, ARGFX, ATP23,
NASP, OGA, ENSA, EXOSC9, MRPS17, CYB5R4, H2AC4, HSPA8, CNOT9, DRAP1, H1-4, DCTN1, GEMIN7, MTRNR2L1, SKP2, VPS37A, NDUFS3, DNAJB6, SKA1, WDR83, GSTT2B, VPS16, TFB1M, ZNF763, COQ5,
FNBP4, ZFC3H1, H2BC18, KLC2, SPATA31A6, DNTTIP2, FANCF, TSPYL5, TADA2B, NOL11, TBP, RPUSD4, PPME1, ALG9, GATC, EXOC5, SINHCAF, PLGLB2, AURKAIP1, PIAS4, SETDB1, TMEM82, MRPL23, NUMA1, PRODH,
RGP1, COG1, GGT1, DPY19L2, ALG8, PRKRIP1, H2AC12, WDR33, NCOA4, LENG1, CHD8, TRIM37, OPA1, NBAS, NBPF3, SLC16A1, KMT2A, MSRB1, CTU1, MAGOH, NRBP1, CDH15, RPRD1B, DNLZ, SCO1,
COX18, NISCH, FASN, HMGB1, THUMPD1, BCL9L, HK2, CDK5RAP2, OR7A17, COA6, NUDCD3, CCDC144NL, CENPF, GABPB1, CYP2A13, MRM3, PDCD6, NDUFB5, ANLN, RABL2A, SMG8, NR4A2, CRACD, TTF1, SRSF6,
RNF103, PCYT1A, CUL3, CDCA3, SCO2, TBCE, WDR70, RAB5C, CNN2, GATB, NDUFAF4, SUB1, ANAPC10, MRPL1, XRN1, FCGR1BP, TMEM184A, TRMT6, STIMATE-MUSTN1, TRPM7, VPS37C, BRAT1, DDX28, MTERF3, HSPE1-MOB4,
RBM4, NSL1, STRIP1, HIGD2A, CENPE, HLA-C, SMC6, SREK1, RANBP2, OR4F21, EIF5B, EIF3L, UBA6, RBSN, TCERG1, RFC1, KIFC2, SSBP3, ANKRD36, H2BC3, SMC5, WDR89, LAMTOR4, SLC35B2, CTBP2,
RER1, INO80B, TEPSIN, SLX9, DPM3, OR11H1, CPNE7, CHD1, GTF3C3, NFIB, HMGN2, RNASEH1, COG7, CIAO2A, SLC27A5, TLCD1, NPIPA5, SSB, NARS2, MIOS, NFYA, ZBTB7A, TEAD3, OR2T3, CCND1,
MCM10, NFATC2IP, UQCR10, SPAG5, FBXW11, POLQ, RAP1B, ARMC6, LIG3, MED10, LIAS, MZT1, SMARCB1, LST1, CHTOP, ZNF317, LEO1, GPHRA, GFM2, FOXRED1, CYP4F11, RNF168, STAT5A, NSMCE2, GOLGA6A,
ARL4D, PPP1CC, NAA30, DPH5, BOLA2, PRPF39, DPM1, MCRS1, DNMT1, SGCE, COX10, H2BC10, AGAP5, HOXD11, AKIRIN1, RASA2, PTAR1, SNRPA, MYCBP, RPL17-C18orf32, H4C12, ZBTB45, GLMN, UPF3A, SLC25A10,
BSG, BTAF1, OGDH, RNH1, CWC25, STT3A, H2AC14, LRRC37B, PALM2AKAP2, OLFML3, TOMM70, UBE2Q1, DNAJC19, CABIN1, NDUFB2, NFX1, SYT5, RAB7A, USP17L5, H2AC8, NAPG, LDLR, PDPK1, EIF3J, LAMTOR3,
MED31, GATAD2A, ZC3H3, CCDC137, EZH2, ING3, ERCC3, SDC1, TUBA1C, BRIP1, MRPS18C, RHOA, CAP1, OR1J1, SH3GL1, PNO1, OR4K1, TRNAU1AP, PDE4DIP, MAN1A2, PGLS, ASF1B, SFR1, KMT2D, PRCC,
ABCB10, INO80, WDR88, PTTG1, RANBP1, NEK6, NME6, DPY30, KMT2B, NUCB1, NPIPB5, PHIP, KRTAP9-4, TRUB2, NCKAP1, KIF22, UBC, PPIAL4D, ZNF622, USP19, DROSHA, NPIPB6, DIMT1, HTRA2, EIF2S2,
WDR86, PSD4, BORCS8, ZNF383, VAPA, UBE2O, PALM, CPAMD8, GOLGA8R, CHMP7, GLRX3, DSCC1, ACD, GOLGA6L6, H2BC5, GRAMD1A, MOGS, MRPL44, MDM4, ASCC3, DNM1, ZGRF1, SYNCRIP, PTK2, PISD,
MEAF6, MON2, LARP4, PCM1, PC, ZNF606, TIMMDC1, PSAT1, DCTN4, TBC1D29P, C1D, NSD1, NSMCE4A, GPI, RANBP3, TFDP1, RIC1, OR7A10, STN1, CARS2, TSC22D2, PPP6R2, RRAGA, COG8, CFLAR,
FSAF1, OR2T5, ASPM, SYVN1, MED27, CPAP, PRPF18, NOS1AP, FECH, CTAGE9, PRAMEF5, PRAMEF6, VPS35, MRPL22, NPM3, ZNF644, EXOC8, CEACAM6, SMURF2, HMGXB3, FRG1, PPAT, TEFM, HMGA1, PEX26,
GPAT2, WDR73, MDC1, KRT8, SLC31A1, WBP4, EMC2, TUSC3, PEF1, YME1L1, PNISR, CHMP1A, TRIM49C, ATP5MG, FERMT2, SAP130, TM2D2, NOMO3, PRAMEF17, IFT70A, KRT17, RBFOX2, BRAP, TXN2
